# Dobutamine

Organism: Homo sapiens
Source: Enrichr library LINCS L1000 Chem Pert Consensus Sigs
Set type: genes differentially expressed after treatment with a drug or compound
Resource: https://maayanlab.cloud/sigcom-lincs/#/Download

Up-regulated or higher (247):
ACP5, ADA2, ADD3, ADGRG2, ADGRL4, AGR2, AKAP12, ALDH1A1, ALDH2, ALDH3B2, ALMS1, ANO1, ANXA1, ANXA4, AP1S2, APMAP, APOBEC3G, ATP8A1, B4GALT6, BCHE, BEX4, BGN, BHLHE41, C5AR1, CACNA1A,
CADPS2, CALCRL, CCDC86, CCL18, CCL4, CCL8, CCN2, CCNB1, CCND2, CD302, CD38, CD93, CDC45, CDH5, CDK16, CDK5R1, CDK6, CHRDL1, CHST1, CHST2, CIAPIN1, CLEC11A, CLEC7A, CLGN, COL11A1,
COL1A1, COL1A2, COL3A1, COL6A1, COL6A2, COLEC12, COPS7A, COTL1, CRABP1, CSGALNACT1, CSPG5, CTSB, CTSO, CTSS, CXCL8, DACT1, DEPTOR, DHRS2, DHRS3, DTL, DUSP4, DYRK4, EDNRB, EGFL6, EGR2,
EIF5A, ELP5, EPHA3, EYA1, FAP, FAR2, FGL2, FGR, FKBP10, FKBP5, FMO3, FOSB, FPR1, FXYD5, G0S2, GAS1, GAS7, GLDC, GOLM1, GPM6B, GPR137B, GRK5, GSTA4, GSTP1, GTF2H4,
GTF2H5, GTPBP8, GZMA, GZMB, HAT1, HEXB, HMOX1, HNRNPL, HOXC10, HOXC6, HSPE1, ID1, IFI30, IGF2BP3, IL1R1, IQGAP2, IRAK3, KCNJ16, KCNQ1, KDELR3, LAMA4, LAMP5, LAP3, LBP, LDAH,
LEF1, LMNB1, LRRC32, LRRC8B, LSM2, LY75, LY96, LZTFL1, MAFB, MAGEA12, MAGEA3, MAGEA6, MAGEC2, MAGEH1, MAP2K6, MFAP3L, MGP, MKKS, MMP12, MMP14, MMP16, MPPED2, MRPS12, MT1M, NAMPT,
NAP1L3, NBL1, NCAM1, NDN, NDUFAF3, NEFH, NELL2, NES, NFKBIB, NID2, NKG7, NLGN4X, NLRP2, NR2F6, NR4A2, NRN1, NUDT4, OPHN1, ORM1, PCNA, PDE10A, PDE1A, PDE4A, PDE8B, PDIA3,
PEX11A, PIR, PLAAT1, PLBD1, PNKP, POSTN, POU2AF1, PREB, PRKCSH, PROM1, PRPF4, PSAP, PTGIS, PWWP3A, QKI, RAMP2, RARRES1, RCBTB2, RGS4, RIMS3, RNF144A, RRM2, SCD5, SCGB2A2, SFRP4,
SGK1, SHMT2, SHQ1, SLC26A4, SLC2A3, SLC5A6, SLC7A7, SNX10, SOHLH2, SORD, SPCS1, SRM, SRSF6, STEAP1, STEAP3, SUPV3L1, SYBU, TARDBP, TBC1D31, TBC1D4, TCF4, TCP1, TFDP2, THBS2, TMEM176B,
TMSB15A, TMT1A, TMX4, TNFRSF1B, TPK1, TRIB2, TSPAN8, TULP4, TWIST1, TYMP, TYMS, UCHL1, UCP2, UST, VCAN, VPS16, XPNPEP1, ZBTB18, ZCCHC24, ZNF423, ZNF589, ZSCAN18

Down-regulated or lower (245):
ABCC3, ACTG2, ACTN1, ADAMDEC1, ADAMTS1, ADARB1, ADM, ADRB2, AHNAK2, AHSP, AKAP8L, AKR1B10, ALDH3A2, ALOX5AP, AMIGO2, AQP1, AQP3, ARHGAP12, ARID4B, ARL6IP1, ARMCX6, ARPP19, ATP1B1, ATP2B4, ATP6V1D,
BASP1, BBOX1, BCL11A, BHMT2, C1S, C3, CA2, CALML3, CANT1, CARMIL1, CAST, CCNB2, CD44, CD59, CDH1, CEACAM1, CEACAM5, CEACAM6, CGA, CHMP4A, CHODL, CHST15, CITED2, CLCA1, CLIC4,
CLU, CNN3, COCH, COG5, COG7, COL4A5, COL4A6, CPA3, CPB1, CPE, CRABP2, CRCT1, CREBBP, CRISP3, CRNN, CSTA, CTSG, CX3CR1, CXCL14, CYP1A1, CYP3A5, DAAM1, DCK, DCLK1, DES,
DHCR24, DIAPH1, DKK1, DLD, DMD, DMXL2, DNAJA3, DSG3, ECM1, EEIG1, ELF3, ELL2, EMC3, ENAH, ENPP2, EPB42, EPN2, FAM13B, FBN2, FCGBP, FCMR, FGFBP1, FGFR3, FHL1, FNBP1,
FOXF1, FST, G3BP1, GADD45B, GALNT6, GCG, GDPD3, GRB2, HACD1, HBD, HMGCS1, HOPX, HPGD, HSD17B7, HSPB8, IDS, IFI27, IFIT1, IFRD1, IGFBP6, IL18, ISG15, ITGB4, IVL, JCHAIN,
KIF23, KLC1, KLHL21, KLK10, KLK12, KLK6, KRT1, KRT14, KRT15, KRT16, KRT6A, KRT6B, KRT81, LGALS3BP, LGR4, LMO3, LSM5, LUC7L3, MALL, MAOB, MAP7, MARF1, MEAF6, MED6, MFAP4,
MKNK1, MMP9, MPHOSPH8, MS4A1, MS4A3, MSMO1, MST1, MTCL1, MUC5B, MYO1B, NAV2, NOSIP, NPIPB3, NR3C1, NRIP1, NRP1, OGA, ORC1, PAWR, PCNT, PCOLCE2, PCSK1, PCTP, PDZK1IP1, PGGHG,
PI3, PITX1, PLEKHF2, PLIN3, POLR1D, PPL, PPP1R12A, PRG2, PRUNE2, RAB25, RASA4, RGS10, RHCG, RIT1, RNF10, RSRP1, S100A14, S100A2, SCEL, SCRG1, SELENOP, SERPINB1, SERPINB2, SERPINB5, SETD5,
SFN, SLC2A5, SLC4A1, SMPDL3A, SMTN, SOX9, SPINK2, SPINK4, SPINK5, SPRR1A, SPRR1B, SPRR2B, SPRR3, STAB1, STK17A, SYNGR2, TACSTD2, TGFBR3, THBS1, TIMP3, TLE4, TM4SF1, TNS1, TOB1, TPBG,
TPSAB1, TPSB2, TRIM14, TSC22D1, TUBB6, TUFT1, UGT2A3, UGT2B15, VAT1, WFDC1, WWC1, XK, XPO7, ZMYM2, ZMYM5, ZNF185, ZNF217, ZNF395, ZNF512B, ZNF750
